# Phenformin

Organism: Homo sapiens
Source: Enrichr library LINCS L1000 Chem Pert Consensus Sigs
Set type: genes differentially expressed after treatment with a drug or compound
Resource: https://maayanlab.cloud/sigcom-lincs/#/Download

Up-regulated or higher (248):
APOD, PCOLCE, TMEM176A, ENC1, ITPR3, PCSK5, GPRC5A, AGAP1, SYBU, THBS2, NPAS2, KLK6, CIAPIN1, CEACAM5, PKP2, TMEM100, RRBP1, HOMER1, S100A11, PLCB3, PTPRE, LPCAT1, MPPED2, SEMA5A, COLEC12,
RHOBTB3, ISLR, FXYD3, SPRY2, PLEKHM1, PNMA8A, LIF, PTCH1, ALOX15B, DPEP1, TCF21, POLR3G, SUV39H1, TOP2A, PHLDA1, SEC14L1, HTATSF1, TBX2, CCN2, HERC1, VEGFA, AMIGO2, HOMER3, CAPRIN2, COL6A1,
IGFBP5, AREG, PTGIS, KLHDC8A, KRT19, ADO, DDX10, BGN, FLRT3, BLVRA, CCNB1, HOMER2, NCALD, ALDH1A3, NETO2, PAPSS2, MTUS1, CRISPLD2, EHD3, CENPE, PRKDC, AOC1, TMEM176B, RPS6KA2, OPN3,
MYOF, SRPX, RET, CDC45, ACAA2, PLAAT3, COL6A3, NOTCH1, FOXJ3, AEBP1, MATN2, PRSS3, MAOB, TRIM9, NOTCH2NLA, IL13RA2, SLIT2, PLAT, FKBP9, BNC2, CLIP2, DCHS1, ADGRG6, LAMP5, IRS1,
FUT1, BICD1, CALCA, NRP1, ADGRL2, NAV3, EDNRA, COL4A1, CLIC5, CEACAM6, ADGRG2, KANK2, CARD10, PTGDS, CRABP1, ELOVL2, COLEC11, NMNAT2, CARMIL1, PDLIM5, ATP1A2, FBP1, MYH10, SPRY4, MTR,
TUBB2B, PNMA2, SHCBP1, WWTR1, ABCA8, FUT8, CDC20, PHLDA2, USP13, TTC28, AGRN, STON1, ADGRF5, UBR4, AKAP12, ARHGAP29, PDLIM3, KLK10, SRPX2, NID1, NOP56, P3H2, CSRP1, AOX1, BCHE,
CDH6, GATA6, POSTN, TSPAN7, CFI, EMP2, DCN, MGP, KDM5D, PUM3, SPON2, PTPN3, THSD7A, PDZD2, NCAPD3, WT1, EFNB2, ENPEP, SLC12A2, PSD3, ANK2, CTPS1, SYNPO, RBM34, TFPI2,
FEZ1, PDGFRA, TRIO, SPON1, MACF1, DDAH1, LAMA4, LGR4, TSPAN8, HGF, C7, CD58, TAGLN, HOXC10, NID2, MLPH, FSTL1, TNFRSF21, MCM6, SACS, FLRT2, ADCY9, MAT2A, OSBPL10, DLC1,
POLE2, COL5A2, MSLN, NRCAM, OLFML3, PLLP, ANOS1, RHBDF1, RPS4Y1, NDNF, SLC20A1, CNDP2, LAMB1, SPOCK2, RAB15, DST, NOTCH2, MAMLD1, EIF1AY, CHST15, ZBTB20, MTRR, HTRA1, LGALS3BP, CLPX,
EDEM1, ZNF106, PLXNA1, NAV2, MPDZ, SERPING1, TIMP1, SCG2, MGLL, CDH11, NES, COL14A1, SOX13, SORL1, GALC, SOBP, ELAC2, CPT1A, SMS, PPARG, CANT1, RAPGEF5, PRKD1

Down-regulated or lower (241):
ABHD4, ACYP2, ADAM28, ADM, AIF1, AK4, ALDH1A1, ALDH2, ALDOA, ANG, AP3S1, ARF4, ARL1, ATF3, ATP6V0E2, AZGP1, BAD, BEX3, BEX4, BNIP3L, BSG, BTG1, C1RL, CAPZB, CCL5,
CD300A, CD36, CD48, CD52, CD59, CD86, CDC42, CDKN1A, CETN2, CFB, CHAC1, CHCHD2, CHI3L2, CHMP5, CHMP6, CKB, CKS2, CLCA2, CLEC2B, CLEC4A, CLEC7A, CLIC2, CLU, CNN2, COL15A1,
COL4A5, CPA3, CPVL, CRIP1, CRK, CST3, CSTA, CTSS, CXADR, CYBRD1, DAD1, DAZAP2, DDIT4, DHCR24, DHX40, DNAJB9, DPM3, DRC9, DUSP2, EAPP, EBAG9, ECHDC1, ELL2, ERGIC3, EVI2A,
EVL, F5, FABP4, FAM117A, FAM162A, FGF13, FGFR3, FGL2, FTL, GABRP, GAPDH, GCHFR, GIMAP6, GLTP, GLUL, GNAI1, GNAI2, GNAS, GOLT1B, GORASP2, GSN, HERC6, HLA-B, HLF, HMGCR,
HMGN5, HNMT, HP, HSPA6, HSPB1, ID1, ID2, IER5, IFI44L, IFIT1, IFITM1, IFNGR1, IFT20, IGSF6, IL1RN, IPCEF1, ISG15, ITGA6, JUNB, KCNJ2, KLF2, KRT10, KRT15, KRT16, KRT17,
KRT5, KRT6A, KRT6B, KYNU, LEFTY1, LGALS2, LITAF, LOX, LRIF1, LSP1, LST1, LTF, LY96, MAFB, MAP1LC3B, MAP7, MAPKAPK5, MARCKS, METTL5, MLF1, MMP12, MNDA, MRPL40, MS4A1, MSMO1,
MXI1, MYCL, MZT2A, NDFIP1, NDN, NDUFB5, NINJ1, NTRK2, NUPR1, OAS1, OAZ2, ORC4, OSER1, P4HTM, PAK1, PARL, PCBP2, PEA15, PERP, PI3, PIK3IP1, PIP, PLPP1, PNRC1, POLR2G,
PPOX, PRKACB, PSAP, PSCA, PSMB3, PSTPIP1, PTP4A1, R3HDM4, RAB27A, RAB32, RAB5IF, RIPOR2, RNF167, RPA3, RPL35A, RPL39L, S100A2, S100A7, S100A9, SAT1, SDC2, SELENOP, SERF2, SERPINA1, SERPINA3,
SERPINB3, SERPINI1, SESN1, SGK1, SH3BGRL, SHC1, SKP1, SLC7A11, SOD2, SORBS2, SOX9, SPCS1, SPINK5, SPP1, SPRR1B, SRC, ST6GAL1, SYNGR2, TAGLN2, TCEAL9, TCIM, TF, TGFB1, TLR4, TMEM134,
TMEM14B, TMT1A, TNFAIP8, TNFSF10, TOB1, TOX3, TXNIP, UBE2G2, UBL5, WASHC3, WFDC2, YIPF5, YPEL5, YWHAB, ZNF274, ZNF652
